PHYH
Homo sapiens, Harmonizome dataset CM4AI KOLF21J CRISPRi Gene Perturbation Atlas

phytanoyl-CoA 2-hydroxylase. This gene is a member of the PhyH family and encodes a peroxisomal protein that is involved in the alpha-oxidation of 3-methyl branched fatty acids. Specifically, this protein converts phytanoyl-CoA to 2-hydroxyphytanoyl-CoA. Mutations in this gene have been associated with Refsum disease (RD) and deficient protein activity has been associated with Zellweger syndrome and rhizomelic chondrodysplasia punctata. Alternate transcriptional splice variants, encoding different isoforms, have been characterized. [provided by RefSeq, Jul 2008] (NCBI Entrez Gene Database, 5264)

Set type: gene perturbation
Association: gene-gene perturbation associations by differential expression of gene A following perturbation of gene B
Measurement: gene expression by RNA-seq

Increased expression (205):
IL6, IZUMO4, SPDYE6, SIX3, COL20A1, ZNF503, ZSCAN5B, SERPINA11, BTN1A1, ANKRD22, IL12RB1, PCDHA1, LRIT3, CATSPER3, CBLN3, PSAPL1, WNT11, ZBTB16, RHOXF2, CCIN, PCDHA5, HCRTR1, AKR1C2, ALPK2, CARD18,
ADGB, CXCL1, RAPSN, C9orf152, GMFG, PARP10, OR52B4, SPINT3, FLI1, MAGEA3, GFRA3, SOX14, TNNT3, GLYAT, ATXN7, UCP1, KCNJ9, ARHGAP36, TTPA, MC1R, SMIM45, ROPN1B, OPRM1, CD300LF, VN1R1,
SPI1, SPEM1, RHCE, TCERG1L, SPRR2F, YIPF5, ZAR1, SMIM31, DNAAF6, CATSPERZ, DEPP1, CPHXL2, DERPC, H3-5, HBG1, ZNF726, MLN, APOBEC3A, WNT9B, FRK, TAS1R2, BLNK, MTMR11, BARX1, CELA2A,
NR0B1, EXOC3L1, ASIC4, ROPN1, APOBEC3H, CYP2C9, TFF3, TFF2, IFIT1B, SMPX, MYEOV, FAM228A, GATA5, C1QTNF8, TTLL8, ART1, RSPH10B, COX6A2, KCNF1, NPFFR1, HAVCR1, GOLGA6B, TAS2R50, SLFNL1, HLA-G,
NXNL1, DNAH12, RSAD2, PALMD, IL17REL, GP1BB, ESAM, CPO, CNGB3, SIAH3, PTCH2, ZNF835, C1orf185, CLEC18B, OR6V1, CCNA1, CASQ2, POU4F1, NXF2B, CSF1R, UBXN10, XIRP2, SIGLEC16, AGAP2, ZC3H11D,
SVOP, CHRNA2, PRR15L, ALOX15B, GCM2, APOA5, LANCL3, IL32, TSSK1B, HEPN1, ANKRD2, TGM2, CIB3, CD8B, ATOH7, SP6, SYTL5, METTL21C, SOST, RGR, R3HDML, AREG, TIMM10B, TTC36, OXA1L,
UROD, CUL3, RELT, LIF, SIN3B, CLCNKA, METAP2, MBTD1, NCAM1, ENO3, HAS1, RASL11A, ADAMTSL1, CPHXL, LRRC19, PPP1CB, ROGDI, SCAMP1, MTARC2, DNTTIP1, TSPAN11, ERLIN2, OMD, CAPN1, CRPPA,
OTOF, FETUB, PFDN4, ZNF853, TNRC6B, NDUFS1, GPC1, SLC25A33, LIN54, ZNF181, HPS1, WBP4, CXXC1, MRPL42, ZNF639, ENC1, CTNNBIP1, REST, WWP2, ESRRA, ZFR2, MYO3B, PRLR, AGAP9, PRICKLE1,
MIEF1, FANCB, LY75, LRR1, FAXDC2

Decreased expression (105):
- OR52P1 (olfactory receptor family 52 subfamily P member 1 (gene/pseudogene))
- VSTM2A (V-set and transmembrane domain containing 2A)
- TAL2 (TAL bHLH transcription factor 2)
- OXTR (oxytocin receptor)
- TTLL2 (tubulin tyrosine ligase like 2)
- SPINK13 (serine peptidase inhibitor Kazal type 13)
- CAPS (calcyphosine)
- WNT5B (Wnt family member 5B)
- AZU1 (azurocidin 1)
- PEAR1 (platelet endothelial aggregation receptor 1)
- NAP1L5 (nucleosome assembly protein 1 like 5)
- PRKG2 (protein kinase cGMP-dependent 2)
- PRSS51 (serine protease 51)
- ATP11A (ATPase phospholipid transporting 11A)
- ZNF99 (zinc finger protein 99)
- ZNF597 (zinc finger protein 597)
- ZFTRAF1 (zinc finger TRAF-type and ring finger containing 1)
- HJV (hemojuvelin BMP co-receptor)
- TEDC1 (tubulin epsilon and delta complex 1)
- STAC2 (SH3 and cysteine rich domain 2)
- SAMD15 (sterile alpha motif domain containing 15)
- SPAG4 (sperm associated antigen 4)
- SPDYE16 (speedy/RINGO cell cycle regulator family member E16)
- PRR19 (proline rich 19)
- PRRT1 (proline rich transmembrane protein 1)
- HAPLN2 (hyaluronan and proteoglycan link protein 2)
- RHOBTB2 (Rho related BTB domain containing 2)
- TLE6 (TLE family member 6, subcortical maternal complex member)
- KCNK2 (potassium two pore domain channel subfamily K member 2)
- TGFB1I1 (transforming growth factor beta 1 induced transcript 1)
- ADGRL4 (adhesion G protein-coupled receptor L4)
- PHYH (phytanoyl-CoA 2-hydroxylase)
- OAZ3 (ornithine decarboxylase antizyme 3)
- MYLK4 (myosin light chain kinase family member 4)
- FAT2 (FAT atypical cadherin 2)
- IFFO2 (intermediate filament family orphan 2)
- ACSBG2 (acyl-CoA synthetase bubblegum family member 2)
- ALOXE3 (arachidonate epidermal lipoxygenase 3)
- ALDH5A1 (aldehyde dehydrogenase 5 family member A1)
- LOC124903233 (uncharacterized LOC124903233)
- CTXN2 (cortexin 2)
- RASA3 (RAS p21 protein activator 3)
- TMEM61 (transmembrane protein 61)
- SV2C (synaptic vesicle glycoprotein 2C)
- BHLHA15 (basic helix-loop-helix family member a15)
- SOWAHD (sosondowah ankyrin repeat domain family member D)
- ZNF43 (zinc finger protein 43)
- GEM (GTP binding protein overexpressed in skeletal muscle)
- GAL3ST3 (galactose-3-O-sulfotransferase 3)
- LDLRAP1 (low density lipoprotein receptor adaptor protein 1)
- TOGARAM2 (TOG array regulator of axonemal microtubules 2)
- GNPNAT1 (glucosamine-phosphate N-acetyltransferase 1)
- RUMY1 (regulator of UNG2 and MKLN1 interacting yippee protein 1)
- TMPRSS11D (transmembrane serine protease 11D)
- EFCAB8 (EF-hand calcium binding domain 8)
- ANKRD33B (ankyrin repeat domain 33B)
- ZNF274 (zinc finger protein 274)
- ZNF107 (zinc finger protein 107)
- PCSK5 (proprotein convertase subtilisin/kexin type 5)
- NKX1-2 (NK1 homeobox 2)
- SHOX (SHOX homeobox)
- SLC4A10 (solute carrier family 4 member 10)
- MRPL54 (mitochondrial ribosomal protein L54)
- EXOC8 (exocyst complex component 8)
- MAP4K3 (mitogen-activated protein kinase kinase kinase kinase 3)
- LNPEP (leucyl and cystinyl aminopeptidase)
- PHOSPHO2-KLHL23 (PHOSPHO2-KLHL23 readthrough)
- CASP7 (caspase 7)
- CHSY3 (chondroitin sulfate synthase 3)
- SUPT20H (SPT20 homolog, SAGA complex component)
- CFAP410 (cilia and flagella associated protein 410)
- RAB43 (RAB43, member RAS oncogene family)
- BCL6 (BCL6 transcription repressor)
- PDLIM1 (PDZ and LIM domain 1)
- NPHS1 (NPHS1 adhesion molecule, nephrin)
- MCAM (melanoma cell adhesion molecule)
- NOP16 (NOP16 nucleolar protein)
- PCYT1B (phosphate cytidylyltransferase 1B, choline)
- PLPP6 (phospholipid phosphatase 6)
- PDE3A (phosphodiesterase 3A)
- TRO (trophinin)
- PRPF38B (pre-mRNA processing factor 38B)
- ZNF177 (zinc finger protein 177)
- NUP62 (nucleoporin 62)
- PPP1R3E (protein phosphatase 1 regulatory subunit 3E)
- PDCD6IP (programmed cell death 6 interacting protein)
- MED9 (mediator complex subunit 9)
- PAQR8 (progestin and adipoQ receptor family member 8)
- NAGS (N-acetylglutamate synthase)
- HIPK4 (homeodomain interacting protein kinase 4)
- ADH4 (alcohol dehydrogenase 4 (class II), pi polypeptide)
- ATP6V1G2 (ATPase H+ transporting V1 subunit G2)
- PPP6R1 (protein phosphatase 6 regulatory subunit 1)
- TCHP (trichoplein keratin filament binding)
- DNAAF10 (dynein axonemal assembly factor 10)
- ANKRD13D (ankyrin repeat domain 13D)
- SDCBP2 (syndecan binding protein 2)
- RAB38 (RAB38, member RAS oncogene family)
- RNF19B (ring finger protein 19B)
- ZBTB17 (zinc finger and BTB domain containing 17)
- ZDHHC7 (zDHHC palmitoyltransferase 7)
- SDHB (succinate dehydrogenase complex iron sulfur subunit B)
- DNAJC10 (DnaJ heat shock protein family (Hsp40) member C10)
- ZSWIM9 (zinc finger SWIM-type containing 9)
- TTN (titin)
